Cysteamine (hydrochloride)_H4
Homo sapiens, Harmonizome dataset Tahoe Therapeutics Tahoe 100M Perturbation Atlas

Cysteamine (hydrochloride) perturbation in H4 cell line (Tahoe Therapeutics)

Set type: drug perturbation
Association: gene-drug perturbation associations by differential expression of gene following drug perturbation
Measurement: gene expression by RNA-seq

Increased expression (100):
- COL6A3 (collagen type VI alpha 3 chain)
- GAPDH (glyceraldehyde-3-phosphate dehydrogenase)
- NALF1 (NALCN channel auxiliary factor 1)
- HLA-B (major histocompatibility complex, class I, B)
- MT2A (metallothionein 2A)
- IGFBP3 (insulin like growth factor binding protein 3)
- TGFBI (transforming growth factor beta induced)
- ZC3HAV1 (zinc finger CCCH-type containing, antiviral 1)
- B2M (beta-2-microglobulin)
- SERPINE1 (serpin family E member 1)
- HLA-A (major histocompatibility complex, class I, A)
- VIM (vimentin)
- FN1 (fibronectin 1)
- CD44 (CD44 molecule (IN blood group))
- SEMA3A (semaphorin 3A)
- PRSS23 (serine protease 23)
- EGR1 (early growth response 1)
- SDC4 (syndecan 4)
- TIMP3 (TIMP metallopeptidase inhibitor 3)
- RABGEF1 (RAB guanine nucleotide exchange factor 1)
- RPS8 (ribosomal protein S8)
- TPT1 (tumor protein, translationally-controlled 1)
- GRB10 (growth factor receptor bound protein 10)
- NAV1 (neuron navigator 1)
- SFTPA2 (surfactant protein A2)
- CALD1 (caldesmon 1)
- AKAP12 (A-kinase anchoring protein 12)
- ENO2 (enolase 2)
- GNB1 (G protein subunit beta 1)
- RPL37A (ribosomal protein L37a)
- CLMP (CXADR like cell adhesion molecule)
- COL6A2 (collagen type VI alpha 2 chain)
- MT1X (metallothionein 1X)
- RPL37 (ribosomal protein L37)
- TIMP1 (TIMP metallopeptidase inhibitor 1)
- IGFBP5 (insulin like growth factor binding protein 5)
- MYLK (myosin light chain kinase)
- RPS6 (ribosomal protein S6)
- ACTG1 (actin gamma 1)
- TTC17 (tetratricopeptide repeat domain 17)
- VCL (vinculin)
- GANAB (glucosidase II alpha subunit)
- TMEM158 (transmembrane protein 158)
- CD59 (CD59 molecule (CD59 blood group))
- NPAS2 (neuronal PAS domain protein 2)
- RPS3 (ribosomal protein S3)
- RPS12 (ribosomal protein S12)
- HLA-C (major histocompatibility complex, class I, C)
- P4HB (prolyl 4-hydroxylase subunit beta)
- RPL9 (ribosomal protein L9)
- VEGFC (vascular endothelial growth factor C)
- OSMR (oncostatin M receptor)
- HIPK2 (homeodomain interacting protein kinase 2)
- SLC38A2 (solute carrier family 38 member 2)
- COL5A1 (collagen type V alpha 1 chain)
- PLEC (plectin)
- CSNK1A1 (casein kinase 1 alpha 1)
- RPS13 (ribosomal protein S13)
- RPL28 (ribosomal protein L28)
- ITGA5 (integrin subunit alpha 5)
- COL6A1 (collagen type VI alpha 1 chain)
- VEGFA (vascular endothelial growth factor A)
- PSD3 (pleckstrin and Sec7 domain containing 3)
- DOCK5 (dedicator of cytokinesis 5)
- ECE1 (endothelin converting enzyme 1)
- C1S (complement C1s)
- CTSB (cathepsin B)
- RPL11 (ribosomal protein L11)
- ENO1 (enolase 1)
- RPLP0 (ribosomal protein lateral stalk subunit P0)
- RPL8 (ribosomal protein L8)
- KPNA4 (karyopherin subunit alpha 4)
- KCNQ5 (potassium voltage-gated channel subfamily Q member 5)
- FGF13 (fibroblast growth factor 13)
- C3 (complement C3)
- RPLP2 (ribosomal protein lateral stalk subunit P2)
- ADAMTS6 (ADAM metallopeptidase with thrombospondin type 1 motif 6)
- HERC5 (HECT and RLD domain containing E3 ubiquitin protein ligase 5)
- LENG8 (leukocyte receptor cluster member 8)
- HMGA1 (high mobility group AT-hook 1)
- AGRN (agrin)
- KYNU (kynureninase)
- LGALS3BP (galectin 3 binding protein)
- ITGB5 (integrin subunit beta 5)
- RPL23 (ribosomal protein L23)
- OASL (2'-5'-oligoadenylate synthetase like)
- EXT1 (exostosin glycosyltransferase 1)
- DSTN (destrin, actin depolymerizing factor)
- KDM4B (lysine demethylase 4B)
- POTEF (POTE ankyrin domain family member F)
- JUN (Jun proto-oncogene, AP-1 transcription factor subunit)
- PLOD1 (procollagen-lysine,2-oxoglutarate 5-dioxygenase 1)
- YWHAE (tyrosine 3-monooxygenase/tryptophan 5-monooxygenase activation protein epsilon)
- AJAP1 (adherens junctions associated protein 1)
- PFN1 (profilin 1)
- PITPNC1 (phosphatidylinositol transfer protein cytoplasmic 1)
- TAPBP (TAP binding protein)
- WARS1 (tryptophanyl-tRNA synthetase 1)
- EGFR (epidermal growth factor receptor)
- MRC2 (mannose receptor C-type 2)

Decreased expression (100):
HSPA5, FTL, HSP90AB1, NAMPT, CXCL8, CANX, NDRG1, HNRNPA2B1, HSP90B1, ERRFI1, PKM, NPM1, AVL9, MDM2, FNDC3B, AP3B1, P4HA1, GBE1, TMSB10, RTN4, SBF2, ATP13A3, COPB1, CENPF, YWHAZ,
LCORL, TXNIP, LMAN1, PJA2, ANLN, NIPBL, GLG1, HSPA9, CLTC, TXNRD1, EIF4G2, LRRC49, UBA6, PABPC1, RBM39, NF1, KMT2E, KDM3A, AHNAK, RRBP1, MXI1, TAX1BP1, FAM13A, ZBTB20, MGAT5,
TRA2A, HELZ, PTMA, MORF4L2, LDHA, TNFRSF10B, HUWE1, SEPTIN7, ADAM17, RARS1, PHF21A, COG5, MARCHF6, SEC24D, RNF216, SMG1, TNKS, EIF2AK1, BRWD3, NAV2, GOLGB1, ELL2, MAP3K2, INSIG2, PRELID2,
UBR5, MSN, ETS1, STC1, HSD17B12, ZNF451, TNIP1, KLF7, SUCO, STK17A, ZNF395, MKI67, CHD1, ZNF292, AFF4, SEC24A, RBPJ, EPRS1, CLINT1, XPO1, RLF, ACTR2, POM121C, DYNC1H1, MATR3
